Organism: Homo sapiens
Source: Enrichr library Sciplex Drug Perturbation Signatures 2025
Set type: genes differentially expressed after treatment with a drug or compound
Resource: https://jaspar.elixir.no/

Up-regulated or higher (498):
MKI67, EIF3A, AAK1, ZBTB38, HNF1A, ITGA6, IL6ST, RPS21, OST4, KRT19, ZNF236, DCBLD2, SIPA1L3, MIB1, BAZ2A, CAVIN1, CEMIP2, GPX2, PDCD5, ACSL3, ABTB3, TSPAN14, PTBP3, DIS3L2, ANXA2,
TM4SF1, RPS3, BRCA2, ATAD5, CLDN2, DDB1, TMBIM4, AUP1, WWOX, UBR4, PFN1, KARS1, ECE1, TNPO3, CAPNS1, ZFP36L1, GOLGA2, PPP1R12B, HSPH1, MAP3K13, ATRAID, KIF18B, KRT18, LDLR, XPO4,
PPFIBP1, ATL3, AHNAK2, VEZT, PDGFD, TOB1, RPL39, SUMO2, MAP3K9, PITPNC1, AGO1, PEG10, APPL1, ARHGAP18, COX6B1, RAB34, VCP, SLC35B4, PLP2, CHML, NRCAM, RPS6, DIP2C, TWF2, SSR2,
VGLL4, JAK1, PTDSS2, PNN, RPSA, USP9X, CREBBP, TTLL10, SDC1, ARSL, CCNJL, DIAPH3, CALD1, DYNLRB1, ATXN10, SEC62, ATP6V0E1, STRN, LMNA, TMEM178B, FAT1, NAA20, ATRN, NFATC3, RPLP2,
PIP4K2B, YES1, DHRS7B, RAB33B, TOP2A, PHIP, CISD2, ATP2B1, SDF2, ZDHHC9, DYNLL1, GNB1, FAM168A, TM4SF20, MAP7, TKT, PIAS1, SLC35F6, RPL13A, RPS24, HYCC1, MAST2, EIF2AK1, TNS3, PCM1,
METTL2A, CNTLN, SNX8, PEBP1, DEK, CA12, PLCB1, MTHFD1L, ESCO2, ACTN4, DST, COPE, SFTPA2, CALM1, RAB10, GLYR1, MAP2K1, CDK13, PAPOLA, RAB40C, FANCI, FLNA, FLII, NINL, PSMB3,
CD81, NR3C1, CTNNA3, IPO9, UGGT2, GJD3, RBM47, PSMD11, SUGP2, NKAIN3, SPC25, RFX7, ACTG1, TBC1D1, MYO10, DCP1A, UBR5, CEP128, ZFAND5, NASP, PITPNB, GRAMD1B, MACROH2A1, KDM2A, CAV1,
APLP2, VPS72, HACD3, ATAD1, DENR, IGFBP4, STXBP4, ATP9B, RBL1, PRICKLE2, CPLX2, BTBD9, TGFB1, KDELR1, BCL2L1, CLCN7, AHCTF1, ZNF106, SLTM, MRPS5, ARHGAP35, ROCK2, CEP83, TNFSF15, NSRP1,
UBL4A, IQGAP2, FBXW11, CNOT1, CGGBP1, UBXN4, PGM2L1, PACS1, SVIL, MED13L, APP, MZT2B, XPC, FANCC, LRPAP1, ZNRF3, NSD1, MAP4K4, ATP6V0A1, BMPR2, DNAJA1, CD151, CLIP4, CST3, BRI3BP,
ZC3H13, CORO1B, ZEB1, ZNF451, SLK, ITM2B, SMC5, UBAC2, PCSK7, AKR1B1, UBR1, REXO1, CLTC, SH3RF2, KRT81, UGDH, UBE2K, CYRIB, CTNNA1, TK1, SERINC3, KANSL1, SMARCC1, RNF169, NFAT5,
CYB5B, SLF2, PJA2, HMGCS1, HIF1A, CHST11, LARP1, DNM1, ZNF496, FANCM, FYCO1, UBTF, SPIRE1, DIAPH1, CTSL, KRT8, THOC2, FADS2, SYNJ2BP, TMEM156, EIF4G1, MBD5, SIL1, ENO1, MBNL2,
SLC20A2, ST3GAL5, RTN3, GLS2, CD320, EREG, CD24, ABLIM1, LPP, DNAJC7, RDX, NUCKS1, SSR4, FANCB, RPL7A, BRD4, CKAP4, DNAJC22, HSPB1, SYT1, IL1R1, ARRB1, ZFHX3, ANXA1, CYBA,
THRB, SRRM2, BRCA1, PDZD8, CLIP1, PKM, SELENOO, ZC3H3, CALR, ITGAV, PTP4A1, ITFG1, POGZ, PMEPA1, PSMD1, CALU, RPL12, TECPR1, ARID2, NCAPD2, MTIF2, HSP90AA1, RHBDD2, ALDH1A1, HCFC1,
DLG1, SMC4, MRC2, CPSF3, CUEDC1, SMC6, RPL6, CD63, RBM26, SLC4A2, SPATS2L, PPIB, ERBIN, RPS17, HACD2, SKAP2, SH3KBP1, CARMIL1, MTDH, POLK, BBS9, ZKSCAN1, RC3H1, SHCBP1, AKR1C2,
TCF20, PLEKHA8, UBC, PBX1, TRAM1, ANXA4, SLC38A1, GCNT3, TRIP12, NSD2, SLC25A1, FUS, CAP1, NUP107, BCAT2, SIPA1L1, FTL, CHST3, PHACTR2, CENPF, IL13RA1, AKR1B10, RSL1D1, MBD4, USP15,
TRIM28, PHPT1, MPG, CEP112, EPRS1, ALDH3A1, MORC4, POM121, MED14, GDI2, NPDC1, MED13, MAP3K1, ATXN7, MEGF9, SPTBN1, DCTN1, BPTF, ADAM9, GOLM1, ATP1B3, OAZ1, MASTL, EXOC6B, UACA,
EMC7, MUSK, RNF216, MTUS1, SARS2, RAD18, SLC7A5, RPS29, WDHD1, CCND1, PHB1, PGRMC1, CNIH1, CBX5, RPL15, ARL4C, FTH1, LGSN, TPM4, MALT1, ASTN2, YIPF5, RPL29, CENPN, CAPN2,
PROC, PTPN12, KIF18A, TUBB, RPL36A, FIGN, EEF1D, DSPP, PRAG1, GARRE1, EDF1, RPL37A, RAD51B, CELSR1, COPA, CPEB2, PAFAH1B2, PRRC2C, POLR1A, PSMD8, ZNF532, S100A4, LMAN2, ANKRD17, IKBIP,
CENPP, NCKAP1, GAPDH, PARN, SYNE2, USP13, HSPA5, ZDHHC5, SLC19A1, DNAJC5, CNTROB, SENP5, PRKAR2A, TLR1, EPHX1, TRIP11, DCLK2, SQLE, COBLL1, COP1, MBTPS2, AKR1C3, ZNF331, NSMCE1, UBE2D2,
DDB2, PA2G4, VAV2, TUFM, COX7C, CTSD, ERH, SETX, EGFR, RPH3AL, NEB, ATP1B1, CDK5RAP2, HRNR, HGS, MDM2, CDC42BPB, KIRREL3, COX10, VMP1, PDIA4, DZIP1, ABCC2

Down-regulated or lower (500):
AAGAB, ABCA3, ABCC3, ABCG2, ABL1, ABTB2, ACBD5, ACIN1, ACTR2, ADAM17, ADGRA3, AGAP1, AHNAK, AK1, AKAP10, AKAP13, AKT3, ALCAM, ANK3, ANKIB1, AOPEP, AP2B1, ARHGAP21, ARHGAP26, ARHGAP32,
ARID1B, ARL15, ARPP19, ASL, ASPH, ATF6, ATN1, ATP8B1, ATRX, ATXN1, ATXN2, AXL, B3GALNT2, BAZ1B, BCAS3, BICD1, BIRC6, BLTP2, BMERB1, BMPR1B, BNIP2, BRAF, BRD10, BTAF1, CACNA2D1,
CADM1, CBL, CBX4, CCDC91, CCT5, CDC42BPA, CDC42SE2, CDC73, CDK19, CDK6, CEACAM6, CEBPZOS, CEP192, CEP350, CEP95, CHD1, CHD6, CHD9, CHN1, CLMN, CLOCK, CLPTM1, CMIP, CMTM4, CMTM8,
CNOT4, CNST, CNTN1, CNTNAP3B, COL4A5, COMMD1, COQ10B, CP, CPEB4, CPT1A, CRIM1, CRK, CRYBG3, CTDSPL, CTTN, CUX1, CYP24A1, CYSTM1, DAPK1, DCAF10, DCAF6, DDX52, DENND1B, DENND4A, DENND4C,
DENND5B, DGKD, DHRS3, DHX34, DIAPH2, DNAAF9, DNPEP, DOCK10, DOCK4, DOCK5, DPY19L1, DSCAML1, EARS2, EBF1, EEFSEC, EFL1, EFNA5, EHBP1, ELF2, ELMO1, ELOVL5, EML4, ENSA, EPB41, EPB41L1,
EPB41L2, EPC2, ERC1, ERRFI1, EXOC4, EXT1, EZR, FA2H, FAF1, FAM107B, FAM120B, FAM174B, FAM20B, FAM222B, FBXL17, FBXL20, FBXO16, FBXW4, FBXW7, FCGBP, FDPS, FEZ2, FGB, FHIT, FLNB,
FMN1, FMNL2, FN1, FNDC3A, FOCAD, FOXK2, FOXP1, FRMD3, FZR1, GABRB3, GALNT10, GAREM1, GART, GATAD2B, GBE1, GCLC, GCNT2, GFPT1, GGA2, GIGYF2, GLE1, GLIS3, GNE, GNPDA1, GPC6,
GPRIN3, GRAMD1A, GRB10, GSPT1, GSR, HDAC8, HERC2, HGD, HIBCH, HIP1, HM13, HNRNPM, HORMAD1, HP1BP3, HSPA9, HSPG2, IBTK, IDE, IGF1R, IGF2BP1, IMMP2L, INSR, INTS7, INTS8, IQCB1,
IQCK, JMJD1C, JPT1, KANK1, KATNIP, KDM4C, KIAA0319, KIAA1958, KIF13A, KLF5, KMT2C, KYNU, LAMA5, LARP4B, LATS2, LDLRAD3, LHFPL2, LLGL2, LMTK2, LPCAT3, LPGAT1, LRMDA, LRP6, LRRFIP1, LRRK2,
LSM14A, MAP1B, MAP2K4, MAP3K14, MAPK8, MARCHF5, MARK4, MCU, MECP2, MEIS2, METTL16, MFSD8, MGA, MGLL, MGST1, MICU1, MKLN1, MLLT10, MLPH, MLXIP, MORF4L1, MORF4L2, MPP3, MRTFA, MUC5AC,
MUC5B, MYO15B, MYO19, MYO1E, NAA25, NAA38, NBAS, NCOA2, NCOA3, NCOR1, NCOR2, NFIA, NLK, NOD1, NPAS2, NPRL3, NRF1, NRP1, NSMCE2, NTN4, NUFIP2, NUMB, NUMBL, NUS1, OLA1,
P3H4, PAFAH1B1, PAPSS2, PARD3, PARD3B, PARG, PARP4, PCDH9, PCDHB16, PCED1B, PCNX2, PDE4D, PDE7B, PDE8A, PDIA6, PDLIM5, PDXK, PER2, PERP, PHB2, PHC2, PHKB, PHLDB2, PIGL, PILRB,
PIR, PITPNA, PLA2G4A, PLAUR, PLCH1, PLOD2, PM20D1, PMM2, PNPLA8, PNPT1, PPHLN1, PPM1G, PPP1CA, PPP2R1A, PPP2R2A, PPP2R3C, PPP3CA, PRKCE, PRKCSH, PRKD2, PSD3, PTGR1, PTPRK, PUDP, PUM1,
PUM3, R3HDM1, R3HDM2, RAB1A, RAB31, RAB3GAP1, RAB6A, RABGAP1L, RAD51C, RAD9A, RASSF3, RBBP8, RBFOX3, RBM23, RBM39, RFX2, RFX3, RGS17, RHPN2, RMND5A, RNASE1, RNF145, RNF19A, RPAP2, RPL27A,
RPL28, RPL35, RPL7L1, RPLP0, RPS5, RPTOR, RREB1, RTN4, RUSC2, SBF2, SCAF8, SCAPER, SCN9A, SEC11A, SEC23A, SEL1L, SEL1L3, SENP6, SEPTIN6, SERINC5, SESTD1, SETBP1, SF3B3, SH2D4A, SH3D19,
SH3PXD2A, SHANK2, SHLD2, SHMT1, SKIL, SLC12A2, SLC22A3, SLC23A1, SLC25A13, SLC25A21, SLC25A3, SLC25A37, SLC30A9, SLC38A12, SLC38A9, SMAD2, SMCHD1, SND1, SNX29, SNX5, SNX9, SON, SPAG9, SPIDR, SPPL3,
SREBF1, SRFBP1, SRGAP1, SRRM1, ST6GAL2, STAM2, STIP1, STK24, STRBP, SUCLG2, SUMF1, SUN1, SYNRG, TACC2, TAOK1, TAX1BP1, TBC1D22A, TBC1D8, TBL1X, TCF12, TENT4B, TET3, TFAP2A, TFPI, THADA,
THSD4, TLK1, TMC5, TMEM120B, TMEM135, TMEM245, TMOD3, TMSB10, TNFRSF1A, TOM1L2, TOMM40, TOR1AIP2, TP53, TPR, TRAPPC9, TRIM44, TRPM7, TSC22D1, TSEN2, TSG101, TTC27, TTC28, TUBD1, TUG1, TULP4,
TUT4, TXNRD1, UBA1, UBA2, UBAP2, UBE2E1, UBE2E2, UBE2G1, UBE2H, UBE2N, UBE2R2, UBE4B, UNC5D, UNK, USP3, USP34, USP53, USP6NL, USP8, USPL1, UTP4, UTRN, VIM, VKORC1L1, VPS53,
VPS54, VTI1A, VWA8, WAC, WDR20, WDR70, WDR73, WRN, XXYLT1, YEATS2, YWHAQ, ZBTB20, ZFAND3, ZFAND6, ZMIZ1, ZMYM2, ZMYM5, ZNF146, ZNF207, ZNF254, ZNF33B, ZNF407, ZNF518A, ZNF609, ZNF638

Gene list: A549 FLUOROURACIL 1ΜM 24H
